Set: Expression In Cortex Of 7 D CTCF cKO Mice GSE38673
Species: Homo sapiens
Database: Enrichr library HDSigDB Human 2021
Study: GSE38673
Set type: gene signatures collected for Huntington's disease research
Resource: https://www.hdinhd.org/

Genes (93):
ADCYAP1 AJM1 B3GLCT BBX BCL11B CARMIL2 CBLN1 CCDC136 CCN2 COCH CTCF DEF8 DENND4B DENND6B DPP8 ETV1 FAM171A2 FEZF2 GATA3 GNPTAB GRM8 HHIP HS6ST2 HSD3B1 HSD3B2
HTR2A IL1RAPL2 ISLR2 KCNH1 LRP1B LYPD6 MARS2 MDP1 MND1 MRPL23 MRPS2 NDST3 NELL1 NEUROD6 OCRL OSTN PAPPA2 PARP3 PBLD PCDHA1 PCDHA10 PCDHA11 PCDHA13 PCDHA2 PCDHA3
PCDHA4 PCDHA5 PCDHA6 PCDHA7 PCDHA8 PCDHA9 PCDHAC1 PCDHAC2 PCDHB10 PCDHB11 PCDHB12 PCDHB13 PCDHB14 PCDHB15 PCDHB16 PCDHB4 PCDHB5 PCDHB8 PCDHB9 PCDHGA11 PCDHGA3 PCDHGB1 PCDHGB6 PLAGL1 PLCL1
PLPP5 PRKD1 RABGGTA RPRM SAMD5 SLC18A2 SLC6A4 SNX19 SPOCK1 SSTR2 SULF2 TAF3 TMEM14A TMEM44 TRMT9B TRPV2 TTC5 UBE3D
